# BRD-K26997899_-666_A375_6.0_h_10.0_um

Organism: Homo sapiens
Source: Harmonizome dataset LINCS L1000 CMAP Signatures of Differentially Expressed Genes for Small Molecules
Set type: small molecule perturbation
Association: gene-small molecule associations by differential expression of gene following small molecule perturbation
Measurement: gene expression by L1000 assay

Increased expression (13):
HMGCS1 MICAL2 JUN RUBCNL IRS2 HLA-DQA1 MFAP5 MYC S100A8 GAS6 PTGDS FHL2 SLC7A1

Decreased expression (18):
SPP1, BAMBI, MLLT11, PIR, PLIN2, TIPARP, WWTR1, ETV1, ADGRG6, CEMIP2, GDF15, SKAP2, PHLDA1, PPARG, IER3, DHRS3, DDIT4, HOXA5
